Gene set: glipizide-6645
Species: Homo sapiens
Database: Harmonizome dataset CMAP Signatures of Differentially Expressed Genes for Small Molecules
Set type: small molecule perturbation
Association: gene-small molecule associations by differential expression of gene following small molecule perturbation
Measurement: gene expression by microarray

Increased expression (99):
ADAM11, ADAM22, ADAMTS5, ADAMTS7, ALDH1B1, ALOXE3, ATG3, ATP6V1G2, B9D1, BAZ2A, BCL2, BTBD18, C8A, CACYBP, CASP1, CD68, CHN2, CHRNA6, CLCN6, COPE, CTIF, DIAPH2-AS1, DLC1, EDA, ENO3,
ERG, ESM1, F5, FAM110B, FAM174B, FBXO40, FGB, FLJ42627, FRMD1, FRMD8, FRMPD1, FSTL3, GC, GNRH2, GZMM, H3C6, HLA-DPA1, HMHB1, IDH2, ING4, KCNJ5, KIT, LARGE1, LILRB1, LINC00115,
MAP7D3, MBD2, MDM2, MEAK7, MEP1B, MFAP3L, MLLT10, MTRF1L, NOVA2, NR1H4, OAS1, PACRG, PAOX, PAX2, PCDHGB6, PDGFRA, PENK, PEX5L, PGAM2, PKD2L1, PKNOX2, PLXND1, PRDX2, PRKCQ, PTPN1,
RBBP9, RGS7, RIMS2, RPS6KA6, SARM1, SCNN1A, SHISAL1, SLA, SLC1A7, SLC22A7, SLC44A4, SRGAP3, TADA3, TDRD3, TM4SF5, TMEM231, TTLL3, TUBA3C, WNT2B, ZC3H7B, ZNF3, ZNF334, ZNF76, ZNF778

Decreased expression (99):
XRCC1, NR1H3, MBTD1, TH, IL1RAPL2, GRTP1, LY96, CWF19L1, RUNX1-IT1, PLAAT4, LPAR4, ZNF215, SAYSD1, SENP7, TOM1, TRIM58, CFAP69, EDIL3, FAM120C, KLF7, PRB3, SYTL2, CIDEC, TIMM50, GAMT,
MAP4K2, CABYR, ATAD5, LMTK1, C6orf47, CLDN14, PWAR5, ACADSB, STON1, MLYCD, ULBP2, ADTRP, GNL1, STARD3, GDAP1, CLIC3, RPP25, PRRG4, C3, SIRAL2, ZSCAN16, DNAH7, SYNE3, SLC12A9, SCIN,
PACS1, BBC3, ZNF141, ZFP30, DTX2, IFNA14, TNFSF9, GNA13, ASH1L, DDIT3, MGAT4A, CCDC85C, PAFAH1B2, SARS2, MB, EFNA3, RAB3A, PLEKHF1, PIM1, ALDH2, DNAL4, INPPL1, GEMIN8, ERAP2, SERGEF,
H3C8, CLN6, LY6G6C, TADA2A, IPO8, TINAGL1, CNIH3, ASPSCR1, FBXL7, HLX, DDX54, STRN, ATPAF2, ARHGAP12, SLC39A7, C10orf88, KIF3A, STK16, ABCB8, H2AC14, B3GALT4, PREX2, CHRNB1, GSTCD
